Organism: Homo sapiens
Source: Enrichr library LINCS L1000 Chem Pert Consensus Sigs
Set type: genes differentially expressed after treatment with a drug or compound
Resource: https://maayanlab.cloud/sigcom-lincs/#/Download

Up-regulated or higher (247):
ABCC4, ACOT9, ADGRG6, ADH1B, ADM, AGTR1, AHNAK2, AIMP1, ALB, ALCAM, ALOX5, ANGPTL4, ANPEP, APBB2, APLP2, AREG, ARFIP1, ARHGAP29, ARHGEF10L, ASPH, ATP10D, AZGP1, BDKRB1, BEX1, BIK,
BRCA1, C4BPA, CALML5, CAMK2N1, CANT1, CASP2, CAST, CCNB2, CCNH, CD209, CDC42EP3, CDH1, CDK2, CDSN, CENPM, CENPU, CENPX, CEP170, CFD, CHL1, CHMP6, CIDEA, CITED2, CLC, COL14A1,
COL3A1, COL6A3, CPA4, CRIM1, CRYBG1, CSGALNACT1, CST6, CTNNAL1, CXADR, CXCL1, CXCL8, CYB5A, CYBB, DCXR, DDX42, DDX60, DEFA5, DEFA6, DHDDS, DNMT1, DSC1, ECT2, EEF1A2, EFEMP1, EGLN3,
EIF1AY, EIF5A, ELOVL1, ELOVL2, EMP2, ENAH, EPHB2, EPN2, EPS8L3, EREG, FBLN1, FCER1A, FKBP1B, FLG, FPR3, FZD6, GAPDH, GAS1, GATM, GDF15, GGCT, GLIPR1, GNAZ, GNG11, GPC3,
GPD1L, GPRC5A, GPX2, GREM1, HBB, HEPH, HGD, HLA-DQA1, HMGCS1, HOXB6, HOXC10, HOXC6, IDE, IDH2, IFI6, IFT25, IL13RA1, IL7R, ITIH3, ITIH5, KANK1, KIAA0930, KRT2, KYNU, LAMA4,
LCE2B, LGALS4, LPAR1, LRRC17, LRRFIP1, LSM5, LTBP1, LYZ, MAB21L2, MAD2L1, MCM4, MCM5, MCOLN1, MELK, MFAP5, MGLL, MMD, MMP1, MT1E, MYBL1, MYBL2, MYCBP, NDE1, NETO2, NNT,
NR2F1, NR2F2, NT5E, NUP210, NUP85, NUP93, OLFM4, PAQR4, PAX5, PCDH9, PCLAF, PCOLCE, PEX11A, PF4, PHLDA2, PID1, PLA2G15, PLAU, PLIN1, PLK1, PNN, POF1B, POLR2K, POLR3K, PPBP,
PRC1, PRR15L, PTGER2, PXMP2, QPCT, RACGAP1, RANBP1, RCAN1, RECK, REG1A, REG1B, REG3A, RELN, RGS13, ROBO1, RPS4Y1, RRM1, RRM2, RRS1, S100A12, S100A8, S100A9, SDC2, SELENOW, SEMA3C,
SEMA3F, SERPINB2, SERPINB7, SFRP1, SH3BGRL, SH3BGRL3, SLC4A4, SMS, SMTN, SNRPA1, SNRPD1, SNRPD3, SOD1, SPINK1, SRSF10, ST14, SVEP1, TBC1D9, TBL1XR1, TBX3, TFPI2, TGFBI, THBS1, TK1, TLE4,
TM4SF1, TMEM45A, TMEM97, TNC, TOB1, TOX3, TPBG, TPSAB1, TSPAN4, TSPYL5, TUBB2A, TXN, TXNDC9, TYRP1, UBE2C, UBQLN2, UCHL1, UPK1B, VDR, XAF1, YWHAB, ZWINT

Down-regulated or lower (241):
PLCB1, LMBRD1, MCTP1, SYT1, HERPUD1, CYP7A1, FZD10, SLC47A1, ATF4, IFITM1, TUBB4A, PDE4DIP, KLF9, MAP7, PAN2, EEF2, SLC26A2, HMOX1, SFRP4, LRRC2, CBLB, ZFAND5, SRSF5, SQSTM1, FBXO11,
CCDC69, GOLPH3L, ASNS, MAGEB2, WASHC4, LY96, PDGFA, ZFP36, DNAJB9, HLA-C, CHST15, MYBPC1, RRBP1, PODXL, NR1H2, SPINT2, CNPY3, ASAH1, CHI3L2, LMO4, STATH, COG2, DIRAS2, SARAF, FTH1,
COBL, KCNJ16, TAPBP, CA2, TFPI, AQP3, B4GALT5, EMX2, TSPAN6, PSAP, ATP6V1D, SERPINI1, RAB22A, ANXA3, GPRC5B, TPP1, MUC5B, TNFRSF17, CD34, IFI27, ARMCX1, CD200, RNF187, ANO1, NEFH,
ACTC1, DSP, ITM2C, KLHL41, VPS8, IRS2, NAP1L2, CD8A, MYOT, PDE8B, ABHD4, GNAS, MTHFD2L, HEY2, RELB, HBP1, EIF5, NRCAM, PPP1R11, S100P, TNIP1, SCG5, GANAB, TRIM16, CDCA4,
ALDH3A2, GAD1, COG7, PLSCR4, DEPP1, RNASET2, CLU, ISCU, ATP2A2, BSG, JAM2, TNNT1, REEP1, ITPK1, ERP29, SOD2, TARP, DUSP5, SMC6, GSTA1, PROM1, ATF3, PNMA1, KRT19, PPP1R9A,
NR2F6, ENTPD1, ACTA1, IFITM3, NRIP1, FZD1, FOSL1, MAGED2, DLX2, GBP2, PSAT1, ABAT, CLDN10, GPX3, NES, BAG6, NKX3-1, ITM2A, MAF, CKM, COL9A3, RRAGD, TSKU, ANOS1, HMGN5,
HLA-G, PNMA2, ORAI3, LZTFL1, EPHX1, OPN3, HEY1, PLPP3, BHLHE40, KAZN, PIP5K1B, GADD45A, NEU1, SCGB2A2, RFTN1, KLF4, CHPT1, MZB1, SPARCL1, PRKCZ, SIK1, ZFP36L1, TTN, PFKM, CYBA,
CXCL13, WT1, MKNK2, CHST2, PHACTR2, HLA-F, JUNB, MAP1LC3B, TM6SF1, CRYAB, CHST11, HLA-E, PPP1R15A, NUCB1, EDN3, KRT13, PLD3, WASL, TSC22D1, NAP1L3, WIF1, OARD1, ADGRG2, ATP9A, HSP90B1,
SCRG1, SLC7A7, MYL6B, HDAC5, SORT1, AKR1C3, ID4, SLPI, CCNG2, BMP7, FKBP11, BHLHE41, MXI1, NOP53, PEG3, RASSF4, ARG2, MYL1, RBBP8, MSRA, KRT14, TNFSF4, MSX1, CD14, KRT5,
CTNND1, PYCR1, RANBP9, DDIT4, SLC25A6, GLRX5, RNF44, YBX3, SLC39A14, NR4A1, ANXA6, PRUNE2, IGFBP4, MYC, ARHGEF3, MPPED2

Gene list: SA-244587
